CPC012 NPC 24H-BRD-K30993697-10.0
Homo sapiens, Enrichr library LINCS L1000 Chem Pert

Set type: genes differentially expressed after treatment with a drug or compound
Resource: https://clue.io/

Up-regulated or higher (36):
- MVB12B (multivesicular body subunit 12B)
- IL6ST (interleukin 6 cytokine family signal transducer)
- RAB5C (RAB5C, member RAS oncogene family)
- DTNA (dystrobrevin alpha)
- ARHGAP28 (Rho GTPase activating protein 28)
- KLHL27 (kelch like family member 27)
- DLX5 (distal-less homeobox 5)
- INHBE (inhibin subunit beta E)
- CTSL (cathepsin L)
- PLA2G2E (phospholipase A2 group IIE)
- DECR2 (2,4-dienoyl-CoA reductase 2)
- LHCGR (luteinizing hormone/choriogonadotropin receptor)
- NBR1 (NBR1 autophagy cargo receptor)
- MTMR7 (myotubularin related protein 7)
- HAVCR1 (hepatitis A virus cellular receptor 1)
- CLN3 (CLN3 lysosomal/endosomal transmembrane protein, battenin)
- NRXN2 (neurexin 2)
- CTSE (cathepsin E)
- ANKRD12 (ankyrin repeat domain 12)
- RASA1 (RAS p21 protein activator 1)
- TDRD3 (tudor domain containing 3)
- REEP5 (receptor accessory protein 5)
- BIN3 (bridging integrator 3)
- NPAS1 (neuronal PAS domain protein 1)
- MPZL1 (myelin protein zero like 1)
- KCNF1 (potassium voltage-gated channel modifier subfamily F member 1)
- IPPK (inositol-pentakisphosphate 2-kinase)
- HUS1 (HUS1 checkpoint clamp component)
- ITSN1 (intersectin 1)
- NPEPL1 (aminopeptidase like 1)
- NCR3 (natural cytotoxicity triggering receptor 3)
- GNL3L (G protein nucleolar 3 like)
- MAP2K2 (mitogen-activated protein kinase kinase 2)
- SYNRG (synergin gamma)
- ITGBL1 (integrin subunit beta like 1)
- MEIS3P1 (Meis homeobox 3 pseudogene 1)

Down-regulated or lower (46):
AASS, ABCF3, ACO1, ADI1, ALAD, ARHGAP25, ASPH, BAD, BIRC2, BTBD3, CADM4, CALCOCO1, CASP3, CAV1, CCDC81, CHD3, COL8A1, DHRS2, DPT, DPY19L2P2, DPYD, EML3, FAM120A, GGCX, GMNN,
HGFAC, HMG20B, HMGCS1, IGFBP1, INTS15, LSR, NTRK2, PLEKHJ1, PUM2, RBM15B, SENP6, SPAG7, TMEM230, TOP2A, VPS28, ZNF783, ZNF787, ZNF79, ZNHIT2, ZNHIT3, ZNHIT6
